Organism: Homo sapiens
Source: Enrichr library LINCS L1000 Chem Pert
Set type: genes differentially expressed after treatment with a drug or compound
Resource: https://clue.io/

Up-regulated or higher (127):
- ABHD2 (abhydrolase domain containing 2, acylglycerol lipase)
- ABL1 (ABL proto-oncogene 1, non-receptor tyrosine kinase)
- ACP1 (acid phosphatase 1)
- ACTN2 (actinin alpha 2)
- AKAP8L (A-kinase anchoring protein 8 like)
- ALDOB (aldolase, fructose-bisphosphate B)
- AMT (aminomethyltransferase)
- AMZ2 (archaelysin family metallopeptidase 2)
- ANKRD12 (ankyrin repeat domain 12)
- APOL3 (apolipoprotein L3)
- APOL5 (apolipoprotein L5)
- ARHGAP12 (Rho GTPase activating protein 12)
- ARHGAP28 (Rho GTPase activating protein 28)
- ATP11B (ATPase phospholipid transporting 11B (putative))
- ATP2B2 (ATPase plasma membrane Ca2+ transporting 2)
- BATF (basic leucine zipper ATF-like transcription factor)
- BMP7 (bone morphogenetic protein 7)
- BRD3OS (BRD3 opposite strand)
- BSPRY (B-box and SPRY domain containing)
- C11ORF48
- C1orf56 (chromosome 1 open reading frame 56)
- C5 (complement C5)
- C6orf62 (chromosome 6 open reading frame 62)
- CA12 (carbonic anhydrase 12)
- CBLL1 (Cbl proto-oncogene like 1)
- CCL25 (C-C motif chemokine ligand 25)
- CD81 (CD81 molecule)
- CDH3 (cadherin 3)
- CDHR1 (cadherin related family member 1)
- CENPC (centromere protein C)
- CFAP410 (cilia and flagella associated protein 410)
- CHST5 (carbohydrate sulfotransferase 5)
- CIZ1 (CDKN1A interacting zinc finger protein 1)
- CLN3 (CLN3 lysosomal/endosomal transmembrane protein, battenin)
- CLTA (clathrin light chain A)
- CNGB3 (cyclic nucleotide gated channel subunit beta 3)
- CNTN1 (contactin 1)
- COL8A1 (collagen type VIII alpha 1 chain)
- CORO1A (coronin 1A)
- CPA4 (carboxypeptidase A4)
- CRTAP (cartilage associated protein)
- CZIB (CXXC motif containing zinc binding protein)
- DHRS2 (dehydrogenase/reductase 2)
- DICER1 (dicer 1, ribonuclease III)
- DSG2 (desmoglein 2)
- DTL (denticleless E3 ubiquitin protein ligase adapter)
- DVL1 (dishevelled segment polarity protein 1)
- EIF3A (eukaryotic translation initiation factor 3 subunit A)
- EML3 (EMAP like 3)
- ENSA (endosulfine alpha)
- EP300 (EP300 lysine acetyltransferase)
- EPAS1 (endothelial PAS domain protein 1)
- EPN2 (epsin 2)
- ERLIN1 (ER lipid raft associated 1)
- FBN1 (fibrillin 1)
- FNBP1 (formin binding protein 1)
- FOXO3 (forkhead box O3)
- FRS3 (fibroblast growth factor receptor substrate 3)
- GADD45A (growth arrest and DNA damage inducible alpha)
- GDI2 (GDP dissociation inhibitor 2)
- GID8 (GID complex subunit 8 homolog)
- GLUL (glutamate-ammonia ligase)
- GRID2 (glutamate ionotropic receptor delta type subunit 2)
- HADHA (hydroxyacyl-CoA dehydrogenase trifunctional multienzyme complex subunit alpha)
- HAX1 (HCLS1 associated protein X-1)
- HBB (hemoglobin subunit beta)
- HHEX (hematopoietically expressed homeobox)
- HSD17B11 (hydroxysteroid 17-beta dehydrogenase 11)
- HSP90B1 (heat shock protein 90 beta family member 1)
- HSPH1 (heat shock protein family H (Hsp110) member 1)
- IARS1 (isoleucyl-tRNA synthetase 1)
- IGHM (immunoglobulin heavy constant mu)
- ITGB3 (integrin subunit beta 3)
- JUN (Jun proto-oncogene, AP-1 transcription factor subunit)
- KCNMA1 (potassium calcium-activated channel subfamily M alpha 1)
- LHX1 (LIM homeobox 1)
- LOXL1 (lysyl oxidase like 1)
- LYRM1 (LYR motif containing 1)
- MAPKAPK5-AS1 (MAPKAPK5 antisense RNA 1)
- MELK (maternal embryonic leucine zipper kinase)
- MNAT1 (MNAT1 component of CDK activating kinase)
- NREP (neuronal regeneration related protein)
- OSER1 (oxidative stress responsive serine rich 1)
- PHGDH (phosphoglycerate dehydrogenase)
- PKP3 (plakophilin 3)
- PLPBP (pyridoxal phosphate binding protein)
- PLSCR4 (phospholipid scramblase 4)
- PLXDC1 (plexin domain containing 1)
- PODXL (podocalyxin like)
- POLR2J (RNA polymerase II subunit J)
- POLR3F (RNA polymerase III subunit F)
- POP5 (POP5 ribonuclease P/MRP subunit)
- PPP1R14B (protein phosphatase 1 regulatory inhibitor subunit 14B)
- PRB1 (proline rich protein BstNI subfamily 1)
- PRKAG2 (protein kinase AMP-activated non-catalytic subunit gamma 2)
- PTK2B (protein tyrosine kinase 2 beta)
- PTPN22 (protein tyrosine phosphatase non-receptor type 22)
- RFPL2 (ret finger protein like 2)
- RFX1 (regulatory factor X1)
- RITA1 (RBPJ interacting and tubulin associated 1)
- RPA2 (replication protein A2)
- RPL31 (ribosomal protein L31)
- SLC22A1 (solute carrier family 22 member 1)
- SLC22A5 (solute carrier family 22 member 5)
- SLC30A10 (solute carrier family 30 member 10)
- SLC35E2A (solute carrier family 35 member E2A (pseudogene))
- SLC38A6 (solute carrier family 38 member 6)
- SLC38A7 (solute carrier family 38 member 7)
- SMG7-AS1 (SMG7 antisense RNA 1)
- SNAPC3 (small nuclear RNA activating complex polypeptide 3)
- SOD2 (superoxide dismutase 2)
- SPN (sialophorin)
- SPPL2B (signal peptide peptidase like 2B)
- SQLE (squalene epoxidase)
- SRC (SRC proto-oncogene, non-receptor tyrosine kinase)
- SRGN (serglycin)
- STIMATE (STIM activating enhancer)
- TFDP2 (transcription factor Dp-2)
- TG (thyroglobulin)
- THAP11 (THAP domain containing 11)
- TMEM258 (transmembrane protein 258)
- TMX1 (thioredoxin related transmembrane protein 1)
- UBOX5 (U-box domain containing 5)
- UTP14A (UTP14A small subunit processome component)
- ZBTB35 (zinc finger and BTB domain containing 35)
- ZNF132 (zinc finger protein 132)
- ZNF586 (zinc finger protein 586)

Down-regulated or lower (94):
- ABCA6 (ATP binding cassette subfamily A member 6)
- ABCC8 (ATP binding cassette subfamily C member 8)
- ACAA1 (acetyl-CoA acyltransferase 1)
- ACRV1 (acrosomal vesicle protein 1)
- ADAM28 (ADAM metallopeptidase domain 28)
- ADAMTS6 (ADAM metallopeptidase with thrombospondin type 1 motif 6)
- ADAMTS7 (ADAM metallopeptidase with thrombospondin type 1 motif 7)
- ADAR (adenosine deaminase RNA specific)
- ADSL (adenylosuccinate lyase)
- ALDH6A1 (aldehyde dehydrogenase 6 family member A1)
- ALPL (alkaline phosphatase, biomineralization associated)
- AMDHD2 (amidohydrolase domain containing 2)
- ANKRD2 (ankyrin repeat domain 2)
- ARFIP1 (ARF interacting protein 1)
- ARHGEF17 (Rho guanine nucleotide exchange factor 17)
- ARID4B (AT-rich interaction domain 4B)
- ARID5B (AT-rich interaction domain 5B)
- ARMH3 (armadillo like helical domain containing 3)
- ASMT (acetylserotonin O-methyltransferase)
- ATF4 (activating transcription factor 4)
- ATG12 (autophagy related 12)
- ATP2B1 (ATPase plasma membrane Ca2+ transporting 1)
- ATP6V0A1 (ATPase H+ transporting V0 subunit a1)
- ATXN2L (ataxin 2 like)
- BCKDHB (branched chain keto acid dehydrogenase E1 subunit beta)
- BHLHE40 (basic helix-loop-helix family member e40)
- BLCAP (BLCAP apoptosis inducing factor)
- C10orf95 (chromosome 10 open reading frame 95)
- C1QB (complement C1q B chain)
- CADM4 (cell adhesion molecule 4)
- CALU (calumenin)
- CAMK2A (calcium/calmodulin dependent protein kinase II alpha)
- CARMIL1 (capping protein regulator and myosin 1 linker 1)
- CCDC33 (coiled-coil domain containing 33)
- CCDC40 (coiled-coil domain 40 molecular ruler complex subunit)
- COL2A1 (collagen type II alpha 1 chain)
- COL6A2 (collagen type VI alpha 2 chain)
- COX7C (cytochrome c oxidase subunit 7C)
- CPA2 (carboxypeptidase A2)
- CRHR2 (corticotropin releasing hormone receptor 2)
- CSNK1A1 (casein kinase 1 alpha 1)
- CSTF1 (cleavage stimulation factor subunit 1)
- CTRL (chymotrypsin like)
- DCAF8 (DDB1 and CUL4 associated factor 8)
- DICER1 (dicer 1, ribonuclease III)
- DKK3 (dickkopf Wnt signaling pathway inhibitor 3)
- DMC1 (DNA meiotic recombinase 1)
- DNAH6 (dynein axonemal heavy chain 6)
- DPF2 (double PHD fingers 2)
- EFCAB11 (EF-hand calcium binding domain 11)
- EMC7 (ER membrane protein complex subunit 7)
- EPAS1 (endothelial PAS domain protein 1)
- EPB41L1 (erythrocyte membrane protein band 4.1 like 1)
- FDFT1 (farnesyl-diphosphate farnesyltransferase 1)
- FKBP1A (FKBP prolyl isomerase 1A)
- FOXD2 (forkhead box D2)
- GATA1 (GATA binding protein 1)
- GNL3L (G protein nucleolar 3 like)
- GPR65 (G protein-coupled receptor 65)
- HAT1 (histone acetyltransferase 1)
- HBB (hemoglobin subunit beta)
- HTR5A (5-hydroxytryptamine receptor 5A)
- HUNK (hormonally up-regulated Neu-associated kinase)
- HUS1 (HUS1 checkpoint clamp component)
- IDH3A (isocitrate dehydrogenase (NAD(+)) 3 catalytic subunit alpha)
- IFT74 (intraflagellar transport 74)
- IL15 (interleukin 15)
- IL16 (interleukin 16)
- ITIH4 (inter-alpha-trypsin inhibitor heavy chain 4)
- KIF5C (kinesin family member 5C)
- LHX2 (LIM homeobox 2)
- LINC01565 (long independently transcribed non-coding RNA 1565)
- LPGAT1 (lysophosphatidylglycerol acyltransferase 1)
- LRPAP1 (LDL receptor related protein associated protein 1)
- NALF2 (NALCN channel auxiliary factor 2)
- NOLC1 (nucleolar and coiled-body phosphoprotein 1)
- NR3C1 (nuclear receptor subfamily 3 group C member 1)
- P2RY14 (purinergic receptor P2Y14)
- PCM1 (pericentriolar material 1)
- PHKB (phosphorylase kinase regulatory subunit beta)
- PLEKHH3 (pleckstrin homology, MyTH4 and FERM domain containing H3)
- RAC2 (Rac family small GTPase 2)
- RBCK1 (RANBP2-type and C3HC4-type zinc finger containing 1)
- SGCB (sarcoglycan beta)
- SPAG7 (sperm associated antigen 7)
- WASHC3 (WASH complex subunit 3)
- XBP1 (X-box binding protein 1)
- ZNF783 (zinc finger protein 783)
- ZNF79 (zinc finger protein 79)
- ZNHIT2 (zinc finger HIT-type containing 2)
- ZNHIT6 (zinc finger HIT-type containing 6)
- ZSCAN12 (zinc finger and SCAN domain containing 12)
- ZSCAN16 (zinc finger and SCAN domain containing 16)
- ZYX (zyxin)

Gene list: CPC014 HCC515 6H-r2146-10.0
